Organism: Rattus norvegicus
Source: Enrichr library DrugMatrix
Set type: genes differentially expressed in rat or human cells and tissues after a compound
Resource: https://ntp.niehs.nih.gov/drugmatrix/

Up-regulated or higher (305):
Abhd17c Acaa2 Acadm Acads Acox1 Acp5 Acsm2 Actr10 Acy1 Adam15 Adi1 Adipor2 Adtrp Ahcy Aldh6a1 Anpep Apcs Arl6ip5 Atp5f1d Atp5mc2 Atp5po Atrnl1 Avpr2 Bckdk Bkgd
Bmal1 Bri3 Btbd1 Btg2 C13h1orf115 C1qa C1qc Calm2 Calm3 Camk2n1 Ccl6 Ccni Cd63 Cd74 Cdc42 Cdc50a Cdh1 Cdhr5 Cebpd Ces1c Cfl1 Chd1l Chpt1 Cib1 Clcn1
Cldn3 Cltc Col6a1 Comt Cops4 Copz1 Cotl1 Cox5a Cox7b Cpq Crym Cs Csad Csde1 Cstb Ctbp1 Cth Ctsl Ctss Cubn Cx3cl1 Cxxc5 Cyp2e1 Dao Dcn
Ddit4l Decr1 Defb1 Degs1 Depp1 Dhtkd1 Dnajc3 Dnpep Dpys Dram2 Dstn Echs1 Eci3 Egf Ehd1 Ehhadh Eif5 Eln Emc10 Esd Espn Exosc5 Fbln5 Fh Fmo1
Ftcd Fth1 G6pc1 Gadd45a Gclc Gem Glmp Glul Golga7 Gpbp1 Gprc5c Gpx3 Grn Gsta2 Gsta3 Gstt3 H1f0 Hadh Hao2 Hexa Hibadh Hnmt Hnrnpf Hp1bp3 Hsd11b2
Hspa4 Hspa8 Ibsp Idh3g Il6st Ipmk Itgb1 Klc4 Klk1b3 Pnp Kmo L3hypdh Lamp1 LOC302085 Lrp2 Ltbp4 Lypla2 Lyz2 Maf Marchf6 Mccc1 Mgst1 Mogs Mpc1 Mpst
Mrpl18 Mrpl41 Mrpl43 Mxd4 Ndrg1 Ndufb5 Ndufv2 Nedd8 Nfe2l2 Nherf1 Nit2 Nr2f6 Nrep Nsmaf Oplah Pacc1 Pacsin2 Palm2akap2 Pcbp1 Pccb Pdia3 Pdk2 Pebp1 Per1 Pgam1
Pitrm1 Pkdcc Plau Plpbp Plpp3 Pnpla2 Pnrc1 Pold4 Ppm1b Ppp1r1b Prdx1 Prkra Prodh2 Psat1 Psma6 Psmd11 Psmd2 Ptcd3 Ptgr2 PTHR1 Pts Pttg1ip Pyroxd2 Rab11fip3 Rab17
Rack1 Raly Ranbp1 Rap1gap Rbbp7 Rbis Ren Rfk RGD1564906 Rheb Rida Rin2 Rnaset2 Rnf185 Rnf19a Rnf5 Rnh1 Rpl10 Rpl6 Rps11 Rps15 Rps19 Rps20 Rps6 Rpsa
RT1-DMb Samm50 Sdcbp Sdhb Selenof Selenop Sephs2 Serp1 Serping1 Shmt2 Slc16a1 Slc22a1 Slc22a12 Slc22a19 Slc25a4 Slc25a52 Slc29a3 Slc30a9 Slc37a4 Slc39a8 Slc3a1 Slc3a2 Slc4a4 Slc7a12 Slc7a9
Smpd1 Sod1 Spcs3 Spp1 Spp2 Srsf5 Stard7 Sult1a1 Sult2a2 Dst Swi5 Tbc1d14 Tbca Tfam Tgm2 Tgoln2 Timm13 Timm23 Tmed2 Tmem14c Tmem150a Tmem176a Tmem183a Tmem252 Tmem256 Tob2
Tpp1 Trim35 Trir Tsc22d3 Tsc22d4 Tsku Tuba1b Tubb4b Tubb5 Tyro3 Tyrobp Ubr5 Umod Upb1 Uqcrc2 Uso1 Usp2 Vapb Vdac2 Vdr Vps25 Wbp1l Wsb2 Ybx1 Zeb1
Zfp354a Zfp36 Zfp36l1 Znrf1

Down-regulated or lower (295):
Atp5mc3, Mrpl52, Nnt, Sar1b, Psenen, Pfdn1, Tpm4, Rnf128, Dlat, Eps8, Cmbl, Tmem50a, Smad5, Mdh2, Eef1b2, Ppp1r1a, Retreg1, Itpa, Mrpl21, Timm17a, Ubl3, Furin, Anxa1, Slco1a1, Nptxr,
Tpcn1, Osbpl9, S100a1, Hspa5, Tceal9, Ddc, Cdipt, Cryz, Epcam, Xpo7, Eef2, Sumo3, Sgta, Pah, Fam98a, Ddx1, Inmt, Gpha2, Ndufa10l1, Spats2, Katnbl1, Lrpap1, Hrg, RGD1565157, Glb1,
Ndufa3, Rrp7a, Fbxw11, Bzw1, Commd5, Ugp2, Pxmp4, Ldhd, Vps51, Clcnka, Entpd4, Me1, Gdi2, Kcna2, Manba, Rtl8a, Ntmt1, Itm2c, Tcp1, Tnc, Elovl1, Cela1, Tsc22d1, Acadvl, Sdf4,
Perp, Mrps24, Mrps5, UGT1A6, Trappc2l, Gnb1, Ccdc47, Tln2, Snrnp27, Prph, Hmga2, Rnpep, Txn1, Rab29, Micos10, Rufy1, Ctdsp1, Akr7a3, Inhbe, Ldhb, Tagln2, Rps17, Crat, Rpl29, Ndufs7,
Tmem50b, Slc25a45, Ndufb7, Igfbp5, Khk, Vdac3, Pgk1, RGD1561181, Tpt1, Slc6a18, Acsl3, Nme2, Popdc2, Pbld1, Abhd14b, Pklr, Tmbim6, Coa5, Hspe1, Acsl4, Rpl12, Babam1, Mtarc2, Lypla1, Aadat,
Anp32a, Iah1, Puf60, Atp6v0b, Cyp4a8, Atp6ap2, Pabir1, Sertad1, Aldh3a2, Nr0b2, Sc5d, Commd8, Jade1, Rpl23, Cycs, Pcsk7, Slpi, Mbd3, Tmed7, Sert1, Guk1, Slc6a8, Adss2, Kgd4, Bnip3l,
Atp5mf, Bsg, Slc22a18, Rad23b, Ndufaf8, Gatm, Cyb5a, Akr1a1, Manf, Gclm, Sat2, Ttyh3, Slc25a30, Rps8, Pmvk, Cul3, Cmpk1, Isyna1, Atp1b1, Tmlhe, Ube2b, Atp5mc1, Scnm1, Lmbrd1, Ggh,
Dab2ip, Dsp, Mdh1, Baat, Alcam, Atad1, Cnn3, Fbxw5, Tacr1, Dusp7, Rps3a, Pole4, Galnt11, Septin4, Eif2s2, Slc2a5, Slc19a1, Tsen34, Ivns1abp, Cops9, Ppp2ca, Emc2, Tnfsf12, Eif3h, Cisd1,
Ndufa5, Pfdn5, Ldha, Cox7a2l, Naxe, Msmo1, Wdfy1, Scn4a, Nomo1, Larp4b, Bmp4, Psmc2, Fuom, Sf3b2, Ndufb8, Rb1, Prxl2b, S100a4, Btf3, LOC100125365, Zfp330, Ivd, Tprg1l, Rab6a, Msrb1,
Cuta, Osgin1, Nr1h3, Gstp1, Mrps35, Eif2s1, Map4k3, Pgap6, Rnps1, Dus1l, Etf1, Mrpl9, Atp6v1h, Rpl32, Galm, Timm8a1, Atp6v1a, Cdip1, Ndufb11, Clp1, Dpp7, Kdelr1, Psme1, Prdx2, Atp5f1a,
Apoe, Ccng1, C13h1orf116, G0s2, LOC103690178, Dhrs1, Adora3, Cox14, LOC685548, Ubqln4, Hnrnpk, Kctd6, Fxyd2, Crb3, Klf9, Trappc1, Dnaja2, Coq7, Macrod1, Taldo1, Nit1, Ciapin1, Tff3, Akr1b1, Rab5a,
Mat2b, Hacl1, Stat3, Hadhb, Rmnd5a, Alas2, Rhoa, Eif4g2, Thnsl2, Cxcl12, Mrfap1, Fbxo9, Pecr, Atp6v0e2, Ybx3, Calb1, Slc25a10, Sec11a, Slc22a2, Krt7

Set: Amikacin-20 mg/kg in Saline-Rat-Kidney-5d
